Gene list: hepatocellular carcinoma DOID-684 human GSE39791 sample 663
Species: Homo sapiens
Database: Enrichr library Disease Perturbations from GEO
Study: GSE39791
Set type: genes differentially expressed in disease samples or models against controls
Resource: http://www.ncbi.nlm.nih.gov/geo/

Up-regulated or higher (214):
HSP90AB1, ATP6V1A, PDZK1, ATP5F1EP2, TMEM209, RRP36, RGCC, FABP4, NRBP2, SRP14, EEF1A2, BOP1, NQO1, H2AC19, SULF1, H4C3, FAT1, PLVAP, COL4A1, CT47A7, TXNRD1, BAIAP2L1, AP3B1, HULC, NOTCH3,
COL8A1, SQLE, SRXN1, EFNB2, THBS4, ACLY, EPHA1, GTF2IP1, ABCB1, SPP1, GPX3, TOMM6, IFI6, ATOX1, THY1, GOLGA8A, CDC23, SH3PXD2A, PTH2R, LCN2, PON2, RAMP1, CREB3L2, HJV, ARL2BP,
AKR1C3, CTHRC1, DHRS2, GPNMB, THBS2, FASN, TSPAN8, HGS, SKIC3, THEM6, MMP9, MPC2, CDC20, CAP2, NCAPD2, KLF13, BAAT, RNA18S5, LIPA, TOP2A, COL5A1, HSP90AA1, SOX18, TAX1BP1, PLPP1,
RPL15, RABEPK, PARP12, RGS5, TGFBI, TMEM45B, GPC3, SLIRP, ELOVL2, CLDN15, CD34, MLEC, PDGFRB, PRICKLE4, TTC39C, HSPH1, AFP, PEG10, VWF, CEBPA, AADAC, GSTA2, TMCO1, DLK1, GBP2,
CDH5, CDC5L, MLLT11, MNS1, CFHR5, MX1, TSHZ2, RHEB, BRSK2, APBB3, GOLGA3, PARP14, MAPK6, CTNNA1, SPARC, RASGRP3, SERPIND1, NINJ2, ARPC1A, PAGE4, COL7A1, SACK1H, SLCO2A1, CNN3, IRX3,
COL1A1, VCAN, FADS1, CD93, H1-0, COL5A2, CSE1L, SUN1, ADGRF5, IFNGR1, SPINK1, KDELR2, COX6C, ACSL4, ACTA2, RDH10, ACTR2, FBLN2, ALDH1A1, REG3A, PROX1, TMEM14A, MAOA, VCAM1, PSME2,
CCL20, DNAJB6, ACE2, SNAR-A1, TIMP1, SLC17A4, ADGRV1, HSPA9, PSMC2, ZNFX1, ELOVL5, MLXIPL, COL1A2, KLF9, RYBP, ALDH3A1, SNTB1, RPS4Y1, ODC1, AKR1B15, HMGCS1, CALCRL, EFR3A, MED20, SPARCL1,
CROT, COL4A2, SQSTM1, FNDC5, ZNF252P, IGFBP7, EBNA1BP2, PRC1, ASPM, TRIM55, FSTL1, DDIT4, CEMIP, KAT2A, PECAM1, SLC16A9, ALG1L1P, UBD, NAMPT, ARPC3, EPHX1, AKR1B10, AIMP2, PGC, TMEM119,
COL15A1, CFHR4, PPP2R5A, SLC27A2, CLEC14A, LARS1, COL3A1, TP53INP1, APOLD1, GARRE1, CELSR3, IFI27, GSDMD, EFEMP1

Down-regulated or lower (386):
APOF, ENKD1, HEY2, C8B, CXCL14, SLC25A47, ANXA4, CCN1, RELN, C6, ALDH2, FXYD2, LECT2, LMO4, PCOLCE, HBA1, AGMAT, HMGCL, PHGDH, AQP12A, ASPDH, JCHAIN, PRG4, DTX1, SLC38A4,
MAN2B2, SRSF11, LHX2, CYP3A4, KDM8, P3H2, RND3, PTH1R, DNAJC12, TFF2, NPW, EZR, TACSTD2, HLA-DRB1, TDO2, TSPO, APOH, ADH4, SAA2, KBTBD11, ABRACL, CDC50A, SERPINE1, FOS, MXRA5,
THRSP, GSTM2, IL4R, MT1H, DBH, CDK12, KIF22, IFITM1, ANGPTL6, CYP1A2, AFM, ZG16, TMT1B, CYP2C8, CLEC4G, VKORC1, ECHS1, MMP7, NR2F1, TCIM, TMED1, ORM2, AKR7A3, ADH1C, SLC12A2,
TMEM154, NPC1L1, SMIM24, ATOH8, MT1E, DEFB1, LGALS3BP, ADH1B, TTC36, CHST9, ADGRG7, MAST4, RPS28, PECR, SLC17A3, INMT, RBP1, CCL19, ENO3, PGLYRP2, TRPM8, IGFALS, QPRT, ANKRD33, PSAT1,
CPEB3, LHPP, IDNK, MARCO, HBB, PROZ, ADIRF, S100A8, SRD5A2, GCAT, PLIN2, PNPLA7, PIGR, CBS, PTMA, JUN, AGTR1, TMEM158, CARHSP1, ALDH6A1, HLA-DRB6, HLA-DMA, AMBP, GSTM1, KMO,
RAB3IL1, CDH10, LRG1, ADAMTSL2, ALDH1B1, FLJ43681, GCGR, C1orf162, ACACB, CAT, EPCAM, GBA3, SLC67A1-AS, FAM180A, TFF3, TMEM254, ACSL1, HOGA1, ZNF860, GCDH, SERTAD1, CHI3L1, AGPAT2, EGR1, BBOX1,
MT1X, GHR, GLYATL1, SCD, CYP4F2, NAT2, OCIAD2, TPR, DUSP6, TMT1A, ABCA8, CLDN11, SLCO1B3, CD81, CLIC6, SULF2, HPX, AOX1, EIF5A, CLEC1B, LCAT, PMPCA, C9, APCS, H19,
MAP2K7, CSAD, ARL6IP1, OLFML1, FOSB, CLDN10, CYP4F12, VSIG2, CLTRN, MYO10, DUSP5, IGFBP2, IL13RA2, JSRP1, IQGAP2, RSPO3, HAMP, IVD, AHSG, ABAT, NTHL1, FES, WDR72, VNN1, CD1D,
SPINT2, CYP4V2, SDS, CFD, SC5D, CYP2E1, BCHE, HSD17B13, CD24, HSD11B1, PRSS55, CYP51A1, CA9, CXCL6, MT1G, AZGP1, SRPX, MFAP4, PZP, RPL21P28, BLVRB, LDHA, LAPTM4A, CAPN1, RDH5,
HSD17B2, ALPL, MGMT, PRSS8, PLGLB1, IGFBP3, CD302, DCXR, TMEM47, KRT19, FBXW5, TMEM45A, SHBG, PCK1, CLRN3, GNE, ACADS, F9, ZFP36, C18orf32, TMEM256, SPRY2, TUBE1, TMEM141, RGS2,
GLYAT, RND2, C1RL, ASPG, BAMBI, PEX11G, KLKB1, HBA2, KRTCAP3, CETP, UBE2E2, ALDH8A1, ERLIN1, CHST4, AGXT2, LOC728026, PDLIM1, DNASE1L3, GADD45B, MACROD1, MT2A, SKAP1, CYP2C9, TUBA4A, ECM1,
RAB33B, NDFIP2, ZFP1, ATF5, PROM1, CLYBL, MT1M, PPIB, ACSM3, NAT8B, APOC4, SERPINA11, CXCL12, SAA4, RAB13, DCN, CA2, RAP1GAP, CDA, IGFBP1, GSPT2, SMAD6, ZGPAT, PERP, UGP2,
RASD1, GSTP1, LIFR, ORM1, SULT2A1, SLC22A10, SFRP5, SLC22A1, S100A6, NNMT, FNDC4, NDUFC1, RGL1, PDGFRA, SLC27A3, FAH, PLAAT3, SHMT2, PPP1R15A, FMO3, VIPR1, MAP2K1, PCCA, CDHR2, CIAO2B,
ZFP36L1, LIMCH1, IGF1, TENT5C, DPT, NDN, MT1F, IGLL1, DNALI1, KIAA0408, CCL3L3, SH3YL1, CD164, F10, TAT, FCN2, FCN3, CIDEB, SHFL, SNORA22, PRKRA, GRAMD1C, EVC2, CYP2A7, ZNF358,
SHMT1, SLC19A3, S100A9, FAM162A, SELENOP, REEP6, C7, ASS1, DSG2, ARMC6, ANXA10, ADI1, FXYD1, OGDHL, PIK3AP1, STAB2, OLFML3, MT1A, PRNP, FTH1P3, IL1RAP, LY6E, MAT1A, SPIRE1, MIF,
CTSB, A2M, S100A16, CYP39A1, RDH16, RAB25, ITIH3, PIPOX, PTGDS, PPP1R1A, KLHL2
